Gene set: TEX2
Species: Homo sapiens
Database: Harmonizome dataset CM4AI KOLF21J CRISPRi Gene Perturbation Atlas
Description: testis expressed 2.  (NCBI Entrez Gene Database, 55852)
Set type: gene perturbation
Association: gene-gene perturbation associations by differential expression of gene A following perturbation of gene B
Measurement: gene expression by RNA-seq

Increased expression (237):
SELPLG, HES7, PGBDF, RIMBP2, OSR2, MBD3L3, OLIG3, SULT1A4, CEP295NL, RSPO1, GPR21, UGT1A7, MUC1, NANOS2, CHADL, SLC5A9, FGD2, FAM180A, VWA5B2, BNIPL, MS4A4A, SCG2, SLC26A4, PRICKLE4, SLC23A3,
PTGFR, RNF133, GALR3, ASGR2, RSPH1, HMX2, SCAI, SLC22A6, NWD2, FAM9C, BOLA2, BMP5, MPO, UPB1, CYP4F12, GUCY2F, MS4A14, PAEP, CELA1, TCP11, CRYGB, CRYGN, TAS2R19, CORO6, EBI3,
GPR75, CIMIP2B, VEGFD, MYOCOS, SMIM41, CCN3, H3-5, GBP3, FMO1, PDF, PLCZ1, CEACAM8, CCN5, TBXT, TRARG1, SPMIP11, WASL-DT, LIPT2-AS1, CIMAP1D, CCDC194, LOC124902436, SPAAR, MPIG6B, ERFE, KASH5,
MYEOV, MAGIX, AMBP, C4orf17, TLE6, FOXD1, COX7A1, HDC, ERAS, TBX20, ZNF99, KLHL35, CCR6, DAO, OR8D4, HTR3E, OSTN, MS4A5, GDF6, GDF9, GPR132, CCR8, SCRT2, CBLN3, CD79A,
PIGZ, DSPP, CEACAM16, CD52, NPBWR1, MAB21L2, COX6A2, PCDHGA2, TEX19, PCDH12, PLA1A, PROK1, ADAM7, BTNL2, SERPINB10, CHRFAM7A, CPO, PCDHGB5, AKR1B10, OR5AU1, CERKL, EBLN1, UBQLNL, GSTT2B, EGR2,
ZC3H11D, KCNA1, KCNA2, TM4SF19, CCNA1, MEPE, ETV3L, SLC17A3, STRC, BHLHA15, NUP188, NAT2, LRRC25, CTXN2, ITGB7, SLC4A1, RASL11A, NT5DC4, PHOX2B, OTOP2, CLEC4A, TMPPE, CCDC170, RORC, OR6B1,
PSMA8, C10orf90, LIMS3, PRRX1, THEM6, ANKRD2, MAEL, PRAP1, CD86, EPO, ITPKA, WFDC10A, NPAS4, DAND5, TGM2, TGM6, TMIGD3, KIF19, MYOZ2, CEACAM21, SPRN, TRAF3IP3, KCTD4, CBFA2T3, KCTD3,
HSPB7, GREM1, ALLC, HSPB9, SDSL, RUFY4, CSNK2A1, ADCY4, KLK8, GDPD5, ZNF697, RPN2, TRAPPC11, FANCC, LAMC1, URB1, TBC1D16, BLTP1, DDX50, DYRK1A, ZNF579, MCPH1, RNF217, DYNC2I1, SHFL,
STIP1, TMEM132D, C11orf58, COL6A1, SULT4A1, YIF1A, B4GALT6, COL4A1, DCLRE1B, DENND2C, DUSP8, PPM1E, PPP2R2B, PLPPR2, HESX1, TARDBP, CROT, PEX1, AASS, SYNPO2L, KLHL13, SEMA6B, HAUS3, HSPA14, SPIRE1,
RNF157, MEGF10-DT, CCNL1, TSPEAR, TM9SF1, PAK5, DNAJB12, TNN, HYPK, ZNF213, GRID2, SYN2

Decreased expression (123):
- RAB24 (RAB24, member RAS oncogene family)
- RGPD5 (RANBP2 like and GRIP domain containing 5)
- PTPN7 (protein tyrosine phosphatase non-receptor type 7)
- LOC390937
- ANKUB1 (ankyrin repeat and ubiquitin domain containing 1)
- NOP58 (NOP58 ribonucleoprotein)
- STARD5 (StAR related lipid transfer domain containing 5)
- IFT70B (intraflagellar transport 70B)
- RAD21 (RAD21 cohesin complex component)
- ACOT1 (acyl-CoA thioesterase 1)
- PCDHA6 (protocadherin alpha 6)
- MYL12A (myosin light chain 12A)
- ADRA1A (adrenoceptor alpha 1A)
- ZNF285 (zinc finger protein 285)
- ANXA9 (annexin A9)
- TRAF3IP2 (TRAF3 interacting protein 2)
- KIF25 (kinesin family member 25)
- KCNIP3 (potassium voltage-gated channel interacting protein 3)
- NUDT6 (nudix hydrolase 6)
- TRIL (TLR4 interactor with leucine rich repeats)
- DUSP10 (dual specificity phosphatase 10)
- PRMT5 (protein arginine methyltransferase 5)
- SORD (sorbitol dehydrogenase)
- NLRP7 (NLR family pyrin domain containing 7)
- KIF12 (kinesin family member 12)
- PARP2 (poly(ADP-ribose) polymerase 2)
- IFIT2 (interferon induced protein with tetratricopeptide repeats 2)
- ACTA2 (actin alpha 2, smooth muscle)
- KY (kyphoscoliosis peptidase)
- ACACB (acetyl-CoA carboxylase beta)
- TEKT2 (tektin 2)
- RNF128 (ring finger protein 128)
- CITED1 (Cbp/p300 interacting transactivator with ED-rich tail 1)
- MOG (myelin oligodendrocyte glycoprotein)
- KCND2 (potassium voltage-gated channel subfamily D member 2)
- CHIT1 (chitinase 1)
- PCP4L1 (Purkinje cell protein 4 like 1)
- ASB5 (ankyrin repeat and SOCS box containing 5)
- JAML (junction adhesion molecule like)
- SH2D4B (SH2 domain containing 4B)
- OTUB2 (OTU deubiquitinase, ubiquitin aldehyde binding 2)
- CCDC92 (coiled-coil domain containing 92)
- CTF1 (cardiotrophin 1)
- TMEM179 (transmembrane protein 179)
- UFSP1 (UFM1 specific peptidase 1)
- SYPL2 (synaptophysin like 2)
- RNF112 (ring finger protein 112)
- NXNL2 (nucleoredoxin like 2)
- ARR3 (arrestin 3)
- CNTFR (ciliary neurotrophic factor receptor)
- PRR13 (proline rich 13)
- CHD8 (chromodomain helicase DNA binding protein 8)
- KIF14 (kinesin family member 14)
- EIF4A3 (eukaryotic translation initiation factor 4A3)
- STAT5A (signal transducer and activator of transcription 5A)
- ZNF331 (zinc finger protein 331)
- CPSF6 (cleavage and polyadenylation specific factor 6)
- TFB1M (transcription factor B1, mitochondrial)
- SAP18 (Sin3A associated protein 18)
- TM6SF1 (transmembrane 6 superfamily member 1)
- RGN (regucalcin)
- ZBTB34 (zinc finger and BTB domain containing 34)
- ASMT (acetylserotonin O-methyltransferase)
- MPZL2 (myelin protein zero like 2)
- NDNF (neuron derived neurotrophic factor)
- MLLT1 (MLLT1 super elongation complex subunit)
- CCSAP (centriole, cilia and spindle associated protein)
- CDK3 (cyclin dependent kinase 3)
- CORO1A (coronin 1A)
- SLBP (stem-loop histone mRNA binding protein)
- ITGB1BP1 (integrin subunit beta 1 binding protein 1)
- MTMR1 (myotubularin related protein 1)
- TBC1D13 (TBC1 domain family member 13)
- CACNB1 (calcium voltage-gated channel auxiliary subunit beta 1)
- RNF24 (ring finger protein 24)
- RASAL1 (RAS protein activator like 1)
- CYGB (cytoglobin)
- EIF3M (eukaryotic translation initiation factor 3 subunit M)
- CALCOCO2 (calcium binding and coiled-coil domain 2)
- GRID1 (glutamate ionotropic receptor delta type subunit 1)
- ZWILCH (zwilch kinetochore protein)
- MRPL50 (mitochondrial ribosomal protein L50)
- EED (embryonic ectoderm development)
- SLC41A2 (solute carrier family 41 member 2)
- TDG (thymine DNA glycosylase)
- PCDHGA11 (protocadherin gamma subfamily A, 11)
- ZNF850 (zinc finger protein 850)
- FABP5 (fatty acid binding protein 5)
- BCKDK (branched chain keto acid dehydrogenase kinase)
- TRIM68 (tripartite motif containing 68)
- ZNF562 (zinc finger protein 562)
- TEX2 (testis expressed 2)
- INA (internexin neuronal intermediate filament protein alpha)
- COL11A2 (collagen type XI alpha 2 chain)
- ENY2 (ENY2 transcription and export complex 2 subunit)
- GPR179 (G protein-coupled receptor 179)
- WDR36 (WD repeat domain 36)
- TGFB2 (transforming growth factor beta 2)
- SIRAL1 (SIR2 antiphage like 1)
- GTPBP6 (GTP binding protein 6)
- DNAJB9 (DnaJ heat shock protein family (Hsp40) member B9)
- EML5 (EMAP like 5)
- SMPD2 (sphingomyelin phosphodiesterase 2)
- WASHC1 (WASH complex subunit 1)
- TPBG (trophoblast glycoprotein)
- FAAP100 (FA core complex associated protein 100)
- CPXM2 (carboxypeptidase X, M14 family member 2)
- HMGN4 (high mobility group nucleosomal binding domain 4)
- FBXO5 (F-box protein 5)
- DCUN1D2 (defective in cullin neddylation 1 domain containing 2)
- HAUS2 (HAUS augmin like complex subunit 2)
- NHS (NHS actin remodeling regulator)
- NOL6 (nucleolar protein 6)
- CTCFL (CCCTC-binding factor like)
- POP7 (POP7 ribonuclease P/MRP subunit)
- GTF2A2 (general transcription factor IIA subunit 2)
- PET117 (PET117 cytochrome c oxidase chaperone)
- CLCC1 (chloride channel CLIC like 1)
- ACTB (actin beta)
- TAF9 (TATA-box binding protein associated factor 9)
- IRF9 (interferon regulatory factor 9)
- USO1 (USO1 vesicle transport factor)
- SYNPO2 (synaptopodin 2)
